Gene set: mitoxantrone-3232
Species: Homo sapiens
Database: Harmonizome dataset CMAP Signatures of Differentially Expressed Genes for Small Molecules
Set type: small molecule perturbation
Association: gene-small molecule associations by differential expression of gene following small molecule perturbation
Measurement: gene expression by microarray

Increased expression (99):
- ZNF407 (zinc finger protein 407)
- GNG3 (G protein subunit gamma 3)
- CPQ (carboxypeptidase Q)
- KRT17 (keratin 17)
- CDC42EP3 (CDC42 effector protein 3)
- HLA-E (major histocompatibility complex, class I, E)
- SCN11A (sodium voltage-gated channel alpha subunit 11)
- CPN2 (carboxypeptidase N subunit 2)
- DUOX1 (dual oxidase 1)
- HOXB3 (homeobox B3)
- SDHD (succinate dehydrogenase complex subunit D)
- SPOCK1 (SPARC (osteonectin), cwcv and kazal like domains proteoglycan 1)
- P2RX2 (purinergic receptor P2X 2)
- SLC6A8 (solute carrier family 6 member 8)
- POU6F2 (POU class 6 homeobox 2)
- ITGB8 (integrin subunit beta 8)
- LTC4S (leukotriene C4 synthase)
- CCL13 (C-C motif chemokine ligand 13)
- HSPB6 (heat shock protein family B (small) member 6)
- MLLT11 (MLLT11 transcription factor 7 cofactor)
- LRRC17 (leucine rich repeat containing 17)
- APOE (apolipoprotein E)
- USF2 (upstream transcription factor 2, c-fos interacting)
- NUP88 (nucleoporin 88)
- IL33R (interleukin 33 receptor)
- CXCR4 (C-X-C motif chemokine receptor 4)
- MCTP1 (multiple C2 and transmembrane domain containing 1)
- HTR1A (5-hydroxytryptamine receptor 1A)
- TNFAIP3 (TNF alpha induced protein 3)
- ITGA4 (integrin subunit alpha 4)
- GADD45A (growth arrest and DNA damage inducible alpha)
- MSX1 (msh homeobox 1)
- FBXL7 (F-box and leucine rich repeat protein 7)
- ARHGEF15 (Rho guanine nucleotide exchange factor 15)
- ALDH7A1 (aldehyde dehydrogenase 7 family member A1)
- RAB33A (RAB33A, member RAS oncogene family)
- RGCC (regulator of cell cycle)
- DBT (dihydrolipoamide branched chain transacylase E2)
- RPS6KA6 (ribosomal protein S6 kinase A6)
- MXD4 (MAX dimerization protein 4)
- AHNAK (AHNAK nucleoprotein)
- RNF208 (ring finger protein 208)
- RPS2 (ribosomal protein S2)
- CEL (carboxyl ester lipase)
- ZNF747 (zinc finger protein 747)
- HYAL1 (hyaluronidase 1)
- CXCL8 (C-X-C motif chemokine ligand 8)
- PLAU (plasminogen activator, urokinase)
- RMND5A (required for meiotic nuclear division 5 homolog A)
- GPR87 (G protein-coupled receptor 87)
- TAAR5 (trace amine associated receptor 5)
- ADM (adrenomedullin)
- CDKN1A (cyclin dependent kinase inhibitor 1A)
- FSCN1 (fascin actin-bundling protein 1)
- ANPEP (alanyl aminopeptidase, membrane)
- ATF3 (activating transcription factor 3)
- IBSP (integrin binding sialoprotein)
- CCN2 (cellular communication network factor 2)
- N4BP2L1 (NEDD4 binding protein 2 like 1)
- FGL1 (fibrinogen like 1)
- GLS (glutaminase)
- LIG3 (DNA ligase 3)
- UTP25 (UTP25 small subunit processome component)
- EFR3B (EFR3 homolog B)
- BATF3 (basic leucine zipper ATF-like transcription factor 3)
- IGKV3-20 (immunoglobulin kappa variable 3-20)
- SPOCK2 (SPARC (osteonectin), cwcv and kazal like domains proteoglycan 2)
- ACTA2 (actin alpha 2, smooth muscle)
- SOX9 (SRY-box transcription factor 9)
- CCL21 (C-C motif chemokine ligand 21)
- NTF3 (neurotrophin 3)
- EGR1 (early growth response 1)
- RGS2 (regulator of G protein signaling 2)
- CACNA1G (calcium voltage-gated channel subunit alpha1 G)
- OR52A1 (olfactory receptor family 52 subfamily A member 1)
- DOCK6 (dedicator of cytokinesis 6)
- ECPAS (Ecm29 proteasome adaptor and scaffold)
- MYCL (MYCL proto-oncogene, bHLH transcription factor)
- PCDHB17P (protocadherin beta 17 pseudogene)
- SP100 (SP100 nuclear body protein)
- SCGB1D1 (secretoglobin family 1D member 1)
- ALOX5AP (arachidonate 5-lipoxygenase activating protein)
- RIF1 (replication timing regulatory factor 1)
- CD8A (CD8 subunit alpha)
- HPS1 (HPS1 biogenesis of lysosomal organelles complex 3 subunit 1)
- TEX14 (testis expressed 14, intercellular bridge forming factor)
- TWIST1 (twist family bHLH transcription factor 1)
- FAS (Fas cell surface death receptor)
- DAPK1 (death associated protein kinase 1)
- H1-6 (H1.6 linker histone, cluster member)
- SLC30A1 (solute carrier family 30 member 1)
- CD79A (CD79a molecule)
- PLAUR (plasminogen activator, urokinase receptor)
- CBL (Cbl proto-oncogene)
- PRDM2 (PR/SET domain 2)
- FH (fumarate hydratase)
- GLS2 (glutaminase 2)
- DLX2 (distal-less homeobox 2)
- PMAIP1 (phorbol-12-myristate-13-acetate-induced protein 1)

Decreased expression (100):
ADNP AMIGO2 ARID5B ARMCX1 ARMCX5 ASPSCR1 ASTE1 BAMBI BANP BRIP1 CCNF CCNL1 CISH CROCCP2 CYBC1 CYREN DDX31 DKK1 DNAAF2 DNAJB1 E2F6 E2F8 EFNA1 EFNA4 EGR3
ERCC6L FADD FBXL14 FKBPL FOXA1 GATA6 H1-3 H1-4 H1-5 HDHD3 HILPDA HJURP HOXC6 HPS6 IER2 IFRD1 IRX5 JMJD1C LOC100272216 MACIR MED7 METTL18 MGA MPHOSPH10 MSL2
MYC NDC80 NEIL3 PLK2 PPP1R3D PTPN9 RASSF1 RCL1 RLF RPP38 SEC24B SERTAD2 SLC38A2 SNORA21 SPATA2L STBD1 TEDC2 TGIF1 TMEM131L TOB1 TOE1 TRAF5 TRIB1 TRIB3 TRIM13
TRIM32 TRIM52 TTC4 XBP1 ZBED8 ZBTB10 ZBTB24 ZC3H4 ZNF107 ZNF141 ZNF165 ZNF184 ZNF248 ZNF253 ZNF254 ZNF267 ZNF282 ZNF322P1 ZNF394 ZNF443 ZNF552 ZNF574 ZNF623 ZNF84 ZSCAN9
